Silenced gene: TMEM268
Species: Homo sapiens
Database: CM4AI KOLF21J CRISPRi Gene Perturbation Atlas, Harmonizome

Up-regulated genes (202):
SLC5A1, NRAP, ISM2, FSHR, ACOT7, NLRP3, GPR151, TBX1, NHERF4, SLC25A21, GPR52, ARL13B, SKOR1, UBN2, ADGRF1, AMN, OSR2, CFAP97, ANKRD34A, SLC7A9, CX3CR1, SLITRK1, LRIG1, HTR3B, ANGPTL3,
SPINT4, BTNL8, RNF39, VWA5B2, ABCG8, FAM135B, ZNF285, FKBP15, FBXO7, DCAF4, GPAM, COL9A1, SPO11, TBX3, C1QTNF1, ODAPH, SPATA22, TTLL2, PTPN20, GLIPR1L2, SLC22A10, PIP5KL1, PRG2, EMX2, CCDC187,
PTK2B, PAXIP1, SLC2A5, PLAC8L1, AIFM3, RAX2, APOBEC1, RNF17, MED29, TDRD10, BDKRB1, PGR, KCNN3, KATNBL1, WDR97, TEX13B, C10orf105, SYCP2, POTEI, C22orf31, NHLH1, ABCA8, RBPMS, HTR4, SV2A,
TGM3, STXBP2, CCNA1, HNRNPH2, GATA5, MOGAT3, GRM7, PRRX1, PRSS54, ADIRF, CERS4, GAS1, BCAT1, ITSN1, OR4N5, SLC38A3, TNFRSF13B, B3GNT8, TDRD5, SCRG1, NLRP14, UGT2A1, CHD7, CLEC18A, CSMD3,
TM6SF1, ARRDC5, ERVW-1, DNAH12, GOLGA8T, OPRL1, TBC1D3B, CHI3L2, SDR9C7, BCL2L11, TEX13C, DLK2, IPO4, HBA2, OR10A2, METTL18, LY86, PDE1B, NUDT18, LAIR1, BARHL1, LOC124906892, RAB6D, ITGBL1, FBXO24,
OR10A3, NPFF, RAP2B, CST7, CH25H, USP40, OR52D1, SFXN3, GNAT3, STK17B, VTCN1, CEP85, NGB, CFP, RHBDF1, SLFN14, CXorf58, SPAAR, TSLP, SOX30, UBE2L5, OSTN, SLITRK6, PRDM10, DNAJC13,
PSMB10, S100B, HSD17B13, P2RX2, HTD2, TNIP3, GFM2, ADCK1, HHIPL2, TAS2R30, F5, PILRB, RSRC2, ANKRD62, AOC3, DAPL1, SMC1B, C21orf58, KCNA6, GHRL, DQX1, MAP1LC3C, GPR12, MS4A6A, C9orf50,
NKX3-1, TMEM11, TRPM1, C11orf86, KIF2A, OR8D4, CDH22, TG, AIFM2, ARHGEF15, EIF4E1B, H2BC17, PHF11, SERPINA12, IFT70A, CCN6, TFAP2A, GCNT7, FAN1, PDCD1, PPP3CC, SLC25A34, OIT3, CSNK2A3, NTN3,
APOC4, AGR2
